Organism: Rattus norvegicus
Source: Enrichr library TG GATES 2020
Set type: genes differentially expressed in rat or human cells and tissues after a compound
Resource: https://toxico.nibiohn.go.jp/english/

Genes (300):
Abcd3, Acaca, Acat1, Ackr4, Acsm2, Acss3, Adgrv1, Afg2a, Akap1, Akap7, Akr1b15, Akr1c3, Akr7a3, Aldh6a1, Angptl4, Ankrd46, Ano7, Anxa4, Apex1, Aplp2, Apmap, Apon, Arrdc3, As3mt, Asap2,
Aspa, Atp11a, Atxn1l, Bbs2, Bcl6b, Bhlhe40, Bkgd, Bphl, Btg2, C18h5orf63, C1h11orf24, C2cd2l, Cacna1f, Cars1, Casp12, Ccdc28a, Ccnd1, Cd1d1, Cdkn1a, Cela1, Chpt1, Cldn14, Cln8, Cmas, Cmtm6,
Col6a3, Crem, Cryl1, Ctsf, Cxcl1, Cyp4a1, Cyp7a1, Dbp, Dcaf13, Dcn, Ddah1, Ddx21, Ddx39b, Ddx6, Dennd1b, Dhcr7, Dhrs7, Dido1, Dkc1, Dnajb2, Dnajb6, Dpy19l3, Dtx3l, Dynlt3, Dzip3,
Efna1, Ehhadh, Ei24, Eif2ak4, Emp1, Entpd5, Epb41l5, Epcam, Eva1a, Fabp7, Fam117b, Fam13a, Fgf1, Fgfr2, Fkbp4, Fkbp5, Foxa1, Fpgs, Ganc, Gbp7, Gch1, Gck, Gclc, Gldc, GM20498,
Gpam, Gramd2b, Gria3, Gsta3, Gstm3, Gstm7, Gucd1, Gys2, H6pd, Hacl1, Hddc3, Herc3, Higd1a, Hjv, Hnrnpll, Hsdl2, Hsp90ab1, Hspa1a, Hspb8, Hsph1, Htatip2, Hycc2, Hyls1, Iars1, Id4,
Il1rn, Ildr2, Impdh2, Inhbe, Ip6k2, Jun, Jund, Kank1, Kiaa0232, Klf2, Klf6, Krt18, Lasp1, Lect2, Lima1, Lmna, LOC100910424, LOC102546432, Lox, Loxl2, Lrig3, Lrp3, Ltbp4, Macir, Mad2l1bp,
Mafb, Maff, Masp2, Mcm10, Mdh1, Mdm2, Me1, Med7, Mknk2, Mmut, Mtfmt, MUP8, Mybl1, Naa15, Nab2, Nat8f4, Nceh1, Nfil3, Nmnat3, Nop56, Nox4, Nr0b2, Nrep, Nupr2, Oaf,
Ociad2, Onecut2, Orai3, Pafah1b1, Pak1ip1, Parp4, Pcp4l1, Pcsk9, Pctp, Pde4b, Pex39, Phlda3, Pi4k2a, Pik3c2g, Pkp2, Pla2g2d, Plekhb1, Plin3, Plpp2, Pnisr, Pnn, Ppara, Ppia, Ppid, Ppm1h,
Pptc7, Prkaa1, Prkcz, Prkra, Psat1, Psmd14, Psph, Ptgr1, Ptgr2, R3hdm2, Rabggta, Rapgef4, Rbm14, Rcan1, Rnf144a, Rxrg, Sars1, Sash1, Selenop, Serpine2, Sesn1, Sh2d4a, Shb, Slc10a3, Slc13a4,
Slc17a3, Slc17a4, Slc19a2, Slc22a23, Slc22a5, Slc22a8, Slc25a10, Slc25a23, Slc25a25, Slc2a5, Slc35e3, Slc38a2, SLC39A1-PS, Slc39a4, Slc3a2, Slco1a4, Smarca4, Sorl1, Spa17, Sparc, Sphk2, Spink1, Spryd7, Srpk1, Srxn1,
St13, St3gal6, St6galnac4, Stac3, Stip1, Sumf1, Svip, Syne1, Synpo, Tars1, Tbcel, Tbl3, TCPM1, Tent5c, Tgif1, Thoc5, TIC1, Tjp2, Tle5, Tmcc1, Tmcc3, Tmem144, Tmem218, Tmem33, Tmem86a,
Tmem9, Tmem98, Tmt1b, Tnfrsf1a, Tpm3, Trim36, Tspan6, Tspyl4, Tsr1, Tubb2a, Txnrd1, Ugdh, Vnn1, Vps13c, Wdr3, Wsb1, Zc3h15, Zcchc7, Zdhhc14, Zfp207, Zfyve1, Zmpste24, Znrf2, Zscan5b, Zzz3

Gene set: 9hr azathioprine
